# rolitetracycline

Organism: Homo sapiens
Source: DSigDB
Evidence: expression signature from Connectivity Map microarrays

Up in PC3 cells (2):
LIMD1, PPP3R1
